Organism: Homo sapiens
Source: Enrichr library Proteomics Drug Atlas 2023
Set type: proteins whose abundance changes after treatment with a compound
Resource: https://www.nature.com/articles/s41587-022-01539-0

Up-regulated or higher (145):
AAMP ACTBL2 ADGRG6 AHI1 AKAP6 AMZ2 ANAPC11 ANKRD10 ANKRD39 ARHGAP22 ATP6V0A1 ATP6V1F ATXN7L2 AZGP1 B2M BACH2 BFAR BZW1 CACNA2D2 CDC26 CFAP410 CHCHD6 CLIC3 CLTA CNBP
CNOT7 CNTN1 COA7 COL1A1 COMMD2 CRCP CSNK1D CST6 CYB5A CYB5B DCDC1 DENND5A DMWD DNAH1 FAAH2 FGA FKBP14 FKBP1A FRMPD3 FUBP1 FZD1 GATC GLRX5 GMCL2 GNG12
GPR161 GTF2A1 HAPLN3 HFM1 HGH1 HMGB2 HRAS HYPK IFITM3 IFT22 KIAA1958 KMT2B KSR2 LGALSL LYST MAGEA2 MAP3K12 MARCHF7 MED22 MEX3C MID1IP1 MIEN1 MIF MOB3A MYL3
N4BP2L2 NCOA1 NDUFS6 NEDD8 NGFR NIPSNAP1 NR1D2 OVCA2 PAFAH1B2 PALB2 PAQR7 PDCD5 PDE4DIP PIP PIR PKM POMT2 PRDX6 PROS1 PRPF19 PSME1 RAD52 RCHY1 RMI2 RND3
RNF114 RNF115 RNF126 RPE S100A14 S100A4 SDF2 SDR16C5 SH3D19 SHANK3 SLC26A11 SLC2A3 SLC2A4RG SLC38A12 SLC39A3 SNX13 SOD1 SREBF2 STMN2 STMN3 SUMO1 SYN2 SYPL1 TANK TENT5A
TMOD1 TRIB3 TRIP6 UBE2D3 UBE2G1 UBE2G2 USP19 VAMP8 VASN VEZT XTBD1 YBEY YBX3 YTHDC1 ZBTB17 ZNF276 ZNF296 ZNF34 ZNF658 ZRANB1

Down-regulated or lower (144):
- SPPL2A (signal peptide peptidase like 2A)
- RGL2 (ral guanine nucleotide dissociation stimulator like 2)
- CTSL (cathepsin L)
- ARHGEF6 (Rac/Cdc42 guanine nucleotide exchange factor 6)
- ABCA12 (ATP binding cassette subfamily A member 12)
- SUCO (SUN domain containing ossification factor)
- ATP2A1 (ATPase sarcoplasmic/endoplasmic reticulum Ca2+ transporting 1)
- CRIP1 (cysteine rich protein 1)
- ZNF205 (zinc finger protein 205)
- PLGRKT (plasminogen receptor with a C-terminal lysine)
- CBY1 (chibby 1, beta catenin antagonist)
- KALRN (kalirin RhoGEF kinase)
- MSH5 (mutS homolog 5)
- ZNF430 (zinc finger protein 430)
- UBXN8 (UBX domain protein 8)
- ALG3 (ALG3 alpha-1,3- mannosyltransferase)
- BHLHA15 (basic helix-loop-helix family member a15)
- ZNF250 (zinc finger protein 250)
- IRS2 (insulin receptor substrate 2)
- EHF (ETS homologous factor)
- CPLANE1 (ciliogenesis and planar polarity effector complex subunit 1)
- ACYP2 (acylphosphatase 2)
- CIPC (CLOCK interacting pacemaker)
- HLA-F (major histocompatibility complex, class I, F)
- SIGIRR (single Ig and TIR domain containing)
- CUL9 (cullin 9)
- RAB28 (RAB28, member RAS oncogene family)
- ZC3H12A (zinc finger CCCH-type containing 12A)
- NDST2 (N-deacetylase and N-sulfotransferase 2)
- PET100 (PET100 cytochrome c oxidase chaperone)
- ZNF624 (zinc finger protein 624)
- YAF2 (YY1 associated factor 2)
- SERGEF (secretion regulating guanine nucleotide exchange factor)
- FGD6 (FYVE, RhoGEF and PH domain containing 6)
- ICA1 (islet cell autoantigen 1)
- DEAF1 (DEAF1 transcription factor)
- CES3 (carboxylesterase 3)
- TMEM160 (transmembrane protein 160)
- PHF1 (PHD finger protein 1)
- CRPPA (CDP-L-ribitol pyrophosphorylase A)
- SH3BP5L (SH3 binding domain protein 5 like)
- POP7 (POP7 ribonuclease P/MRP subunit)
- SMAP1 (small ArfGAP 1)
- RNPEPL1 (arginyl aminopeptidase like 1)
- CENPO (centromere protein O)
- RFFL (ring finger and FYVE like domain containing E3 ubiquitin protein ligase)
- FAT3 (FAT atypical cadherin 3)
- GCNT1 (glucosaminyl (N-acetyl) transferase 1)
- CYBA (cytochrome b-245 alpha chain)
- RUSC2 (RUN and SH3 domain containing 2)
- USP27X (ubiquitin specific peptidase 27 X-linked)
- LAPTM4A (lysosomal protein transmembrane 4 alpha)
- PLEKHF1 (pleckstrin homology and FYVE domain containing 1)
- IL17RB (interleukin 17 receptor B)
- SCAND1 (SCAN domain containing 1)
- VAPA (VAMP associated protein A)
- LACC1 (laccase domain multifunctional purine nucleosidase 1)
- PYGM (glycogen phosphorylase, muscle associated)
- CCDC82 (coiled-coil domain containing 82)
- ZNF142 (zinc finger protein 142)
- UBE2B (ubiquitin conjugating enzyme E2 B)
- WNK2 (WNK lysine deficient protein kinase 2)
- TRAF5 (TNF receptor associated factor 5)
- NEU3 (neuraminidase 3)
- CENPP (centromere protein P)
- SEC22A (SEC22 homolog A, vesicle trafficking protein)
- ARL4A (ARF like GTPase 4A)
- ATXN2 (ataxin 2)
- DOLPP1 (dolichyldiphosphatase 1)
- NOS3 (nitric oxide synthase 3)
- RBAK (RB associated KRAB zinc finger)
- LTBR (lymphotoxin beta receptor)
- TPPP (tubulin polymerization promoting protein)
- SLC25A37 (solute carrier family 25 member 37)
- ZNF777 (zinc finger protein 777)
- SCAMP4 (secretory carrier membrane protein 4)
- KDELR3 (KDEL endoplasmic reticulum protein retention receptor 3)
- ARHGEF39 (Rho guanine nucleotide exchange factor 39)
- GK5 (glycerol kinase 5)
- EIF2B4 (eukaryotic translation initiation factor 2B subunit delta)
- CDON (cell adhesion associated, oncogene regulated)
- BCDIN3D (BCDIN3 domain containing RNA methyltransferase)
- NPTXR (neuronal pentraxin receptor)
- TMEM106C (transmembrane protein 106C)
- ANKS6 (ankyrin repeat and sterile alpha motif domain containing 6)
- CYP4V2 (cytochrome P450 family 4 subfamily V member 2)
- FBXW8 (F-box and WD repeat domain containing 8)
- ZNF580 (zinc finger protein 580)
- DHRSX (dehydrogenase/reductase X-linked)
- SULT1C2 (sulfotransferase family 1C member 2)
- NAPEPLD (N-acyl phosphatidylethanolamine phospholipase D)
- ZG16B (zymogen granule protein 16B)
- GATA2 (GATA binding protein 2)
- ARHGEF40 (Rho guanine nucleotide exchange factor 40)
- CBFA2T2 (CBFA2/RUNX1 partner transcriptional co-repressor 2)
- TIMM23B (translocase of inner mitochondrial membrane 23 homolog B)
- MMP14 (matrix metallopeptidase 14)
- PJA1 (praja ring finger ubiquitin ligase 1)
- OTX1 (orthodenticle homeobox 1)
- PIGL (phosphatidylinositol glycan anchor biosynthesis class L)
- ST3GAL1 (ST3 beta-galactoside alpha-2,3-sialyltransferase 1)
- ZNF3 (zinc finger protein 3)
- IGFBP3 (insulin like growth factor binding protein 3)
- CLASP2 (cytoplasmic linker associated protein 2)
- DOLK (dolichol kinase)
- LATS2 (large tumor suppressor kinase 2)
- CLASP1 (cytoplasmic linker associated protein 1)
- FBXO46 (F-box protein 46)
- PGPEP1 (pyroglutamyl-peptidase I)
- ECHDC3 (enoyl-CoA hydratase domain containing 3)
- BRWD1 (bromodomain and WD repeat domain containing 1)
- SORBS1 (sorbin and SH3 domain containing 1)
- EMB (embigin)
- ERMARD (ER membrane associated RNA degradation)
- F13A1 (coagulation factor XIII A chain)
- PRSS23 (serine protease 23)
- KDELR2 (KDEL endoplasmic reticulum protein retention receptor 2)
- FN1 (fibronectin 1)
- SELENOF (selenoprotein F)
- ZNF485 (zinc finger protein 485)
- ZNF395 (zinc finger protein 395)
- LRATD2 (LRAT domain containing 2)
- ABHD14A (abhydrolase domain containing 14A)
- SFI1 (SFI1 centrin binding protein)
- SNX11 (sorting nexin 11)
- DMD (dystrophin)
- ANKRD36 (ankyrin repeat domain 36)
- TMC7 (transmembrane channel like 7)
- ZNF354B (zinc finger protein 354B)
- ALDH1L1 (aldehyde dehydrogenase 1 family member L1)
- DENND4A (DENN domain containing 4A)
- FGB (fibrinogen beta chain)
- HOXA9 (homeobox A9)
- TC2N (tandem C2 domains, nuclear)
- RNF19A (ring finger protein 19A, RBR E3 ubiquitin protein ligase)
- CC2D2A (coiled-coil and C2 domain containing 2A)
- ABCB4 (ATP binding cassette subfamily B member 4)
- CRYBG2 (crystallin beta-gamma domain containing 2)
- CACNA1A (calcium voltage-gated channel subunit alpha1 A)
- KLHL42 (kelch like family member 42)
- EFNB2 (ephrin B2)
- NPHP1 (nephrocystin 1)
- KLK7 (kallikrein related peptidase 7)
- PDE8A (phosphodiesterase 8A)

Set: Methylnaltrexone
